Organism: Homo sapiens
Source: Enrichr library RNAseq Automatic GEO Signatures Human
Set type: genes differentially expressed between conditions of a GEO RNA-seq study

Up-regulated or higher (250):
AARS2 AC243687.1 ADAMTS10 ADAMTS12 ADGRG1 ADM5 AKAP1 AL034550.1 AMER1 AMPD2 ANGPTL4 ANTXR1 ANXA8L1 ARFRP1 ARHGAP23 ARHGEF17 ARSI ATOH8 ATP2B3 BCAM BCL2A1 BCL3 BNC1 BNC2 C11orf86
C21orf58 CCBE1 CCDC57 CCDC85C CCL26 CCN1 CCN4 CCN5 CCNL2 CCR7 CD14 CD274 CDH2 CDH24 CDH4 CHST11 CHTF18 CLASRP CLMP CLTCL1 COL27A1 COL4A1 COL6A1 CPA4 CPSF4
CRISPLD2 CSF1 CYP1B1 CYP26A1 DAPK1 DDX12P DDX3Y DDX55 DHRS3 DIO2 DLC1 DNAH17 DOCK2 EFEMP1 EGFR ENGASE ESAM EVA1A EXOC3L4 EXOSC2 EXT1 EZH2 F2 FAM156A FBLN2
FBN2 FLNB FLNC FLRT2 FSTL1 GAL GALNT16 GFRA1 GFRA2 GKN2 GLDC GNL3 GPRC5B GREM1 GSTM3 HAPLN3 HOGA1 HOXA3 HTRA3 ID1 ID4 IFFO2 IFRD1 IGFBP3 IGFBP6
IGFBP7 IL11 ING5 JAG2 JCAD KCNQ5 KIAA1549L KIF18B KIRREL1 KIRREL3 KRT7 LAYN LOXL2 LRRC8C LTBP3 MAPK8IP3 MCAM MDGA1 MDK MFGE8 MGAT3 MICALL2 MLEC MOB3B MPRIP
MT2A MYC NAPRT NBEAL2 NDST1 NEK3 NES NEURL4 NFE2L3 NGF NOP56 NOP58 NPIPA1 NPTX1 NPY4R NPY4R2 NR5A2 OTULINL P2RY2 P3H2 P3H3 P3H4 PAPLN PC PCSK5
PDCD1LG2 PDE11A PDE1C PDLIM7 PEAR1 PFKFB3 PHLDB2 PITPNM2 PKDCC PLCE1 PLCXD1 PODXL POGLUT3 POLE POP1 PPRC1 PREX1 PSPC1 PTCH1 PTK7 PUS1 PXDN RAD54L RAD9A RARB
RBM14 RHOU RND3 RNF207 ROR1 RP11-108K14.8 RTEL1 SEC14L2 SEMA6B SERPINB9 SERPINE1 SERPINH1 SFRP4 SH2B1 SIRPA SLC16A3 SLC19A1 SLC29A4 SLC7A5 SLCO2B1 SMAD3 SORCS2 SPARC SPEG SPPL2B
STRA6 SYT12 TAF1C TBX3 TCERG1 TCHP TERT TGFB2 TGFBI TGM2 THY1 TMEM109 TMEM171 TMEM201 TNFRSF12A TNFRSF1A TONSL TRABD2A TRIM31 TSKU TTYH2 UHRF1 VSIR WDR90 WNT7B
WTIP XRCC2 ZDHHC8 ZFP3 ZGPAT ZMIZ1 ZNF134 ZNF22 ZNF229 ZNF256 ZNF276 ZNF304 ZNF354C ZNF469 ZNF496 ZNF548 ZNF550 ZNF551 ZNF594 ZNF619 ZNF629 ZNF675 ZNF724 ZNF772 ZNF850

Down-regulated or lower (250):
TRPS1, RNF43, FDPS, CHMP1B, NEU1, PRKCH, IDI1, GNAI1, GSTZ1, ATL1, TM7SF2, DHCR24, BTG1, RP5-1187M17.10, HSPB8, CDH7, IDH1, TDRKH, FNIP2, TFCP2L1, TSC22D3, NCOA3, IL18, GULP1, GPR37,
PNPLA8, FAM110B, RP11-566K11.2, KCNAB2, CA2, KIAA1217, MVK, RAB4B, TENT5A, MOSPD2, RAB29, SWT1, CPEB4, DGCR6, OSGIN2, KCNT2, PNRC1, KCNS3, HS1BP3, HSPA1B, CYP51A1, RASSF9, GATM, FTH1, ELMO1,
ABLIM1, PCDHA12, HTR1D, MVD, RASEF, GNPDA1, PELI1, RRAGC, ALX1, PCDHAC1, GNG11, ATRNL1, TLL1, HMGCL, HYAL3, PRKAA2, NSDHL, PCDHAC2, DPYSL2, HPGD, PCSK9, FNIP1, HMGCS1, ENO2, GOLGA7B,
EIF4E3, PHYH, INA, TBX18, CYB5D2, CD24, PHYHIPL, PPP1R3B, ANK2, CCDC68, CDKL2, PDP2, MAP2K6, CRACD, EMB, SNTB1, HMGCR, SNCA, ADAMTS9, MFHAS1, NCALD, GBE1, SPRING1, ARHGAP18, DNAJC12,
UNC5D, SCML1, TRIQK, DHCR7, AHNAK2, HBP1, RBCK1, MID1, AHR, LDLR, CPEB2, LRATD2, WNT5A, TPRG1L, TENM3, PDK4, ATP6V1E1, PANK3, DUSP4, UAP1L1, ACSL4, LPIN1, RAB27B, SAMD5, RAB32,
REPS2, BKGD, RHOBTB3, STX3, AKR1A1, AP1M2, MAP1LC3B, KAT2B, EVA1C, KLF6, ABCB1, RP11-35N6.6, TRPC6, BRI3, PCDHA5, PRICKLE1, KLHL24, ALDOC, CPVL, TP53TG3B, EDARADD, RASSF6, RASGEF1A, SYNPO2, SCD,
LSS, IFNWP19, HMOX1, SLAIN1, TRIM2, FAM110C, INSIG1, CYSTM1, SORL1, UST, TRIB3, CTTNBP2, OTUB2, ACSS2, TP53INP1, BAAT, CSTB, PTGER2, EML5, SC5D, EPAS1, ACAT2, MAPRE2, RRAGD, DUSP10,
CDKN1A, IFI35, SNAP91, PAM, RIGI, PTGS2, CIDEC, PARD6A, RAB3D, FDFT1, SLC39A10, CCN3, ETV1, TMEM170B, CYB5B, TSC22D1, ZFYVE1, MTUS1, USP53, CXCL1, RERG, ADCY1, LHX8, ZNF143, SLC7A7,
PAX7, KIAA0513, SRPX, LIN7A, CPLX2, MMD, EPHB6, NPY2R, AR, TCAIM, PLCB1, TMEM47, PIP4P1, MSMO1, ECH1, AK5, SAT2, SMIM29, DCDC2, TMEM219, WIPI1, ERG28, PLD1, PDK3, STARD4,
BMP2, IDS, WBP2, VAV3, SUCNR1, DOCK11, ARFGEF3, DKK1, CCNG2, PTPRG, RIMKLA, PCDHA11, RAB33A, HSPA1A, HSD17B7, ARAP2, PCYT2, MGAT4A, TUBA1A, MMAB, SLC17A5, DYNLRB1, SQLE, MEGF9, TMEM26

Gene list: Downregulated Influenza Pa-X Ribonuclease GSE120183 2
Study: GSE120183
